Organism: Homo sapiens
Source: Harmonizome dataset CMAP Signatures of Differentially Expressed Genes for Small Molecules
Set type: small molecule perturbation
Association: gene-small molecule associations by differential expression of gene following small molecule perturbation
Measurement: gene expression by microarray

Increased expression (95):
- ACTG2 (actin gamma 2, smooth muscle)
- ALDH1L1 (aldehyde dehydrogenase 1 family member L1)
- ANO1 (anoctamin 1)
- AQP9 (aquaporin 9)
- ATP2B4 (ATPase plasma membrane Ca2+ transporting 4)
- BCR (BCR activator of RhoGEF and GTPase)
- BTN2A3P (butyrophilin subfamily 2 member A3, pseudogene)
- C5AR2 (complement C5a receptor 2)
- CADM3 (cell adhesion molecule 3)
- CALML3 (calmodulin like 3)
- CD24 (CD24 molecule)
- CD59 (CD59 molecule (CD59 blood group))
- CHMP6 (charged multivesicular body protein 6)
- CHRNA3 (cholinergic receptor nicotinic alpha 3 subunit)
- CHRNA4 (cholinergic receptor nicotinic alpha 4 subunit)
- CIC (capicua transcriptional repressor)
- CLCA1 (chloride channel accessory 1)
- CLCF1 (cardiotrophin like cytokine factor 1)
- CNTNAP1 (contactin associated protein 1)
- COBLL1 (cordon-bleu WH2 repeat protein like 1)
- COL7A1 (collagen type VII alpha 1 chain)
- COLQ (collagen like tail subunit of asymmetric acetylcholinesterase)
- CXCR3 (C-X-C motif chemokine receptor 3)
- CYP7B1 (cytochrome P450 family 7 subfamily B member 1)
- DAPK1 (death associated protein kinase 1)
- DOHH (deoxyhypusine hydroxylase)
- E2F5 (E2F transcription factor 5)
- EEF1A2 (eukaryotic translation elongation factor 1 alpha 2)
- EPS8L3 (EPS8 signaling adaptor L3)
- ERC2-IT1 (ERC2 intronic transcript 1)
- FN1 (fibronectin 1)
- FSCN3 (fascin actin-bundling protein 3)
- GABRR2 (gamma-aminobutyric acid type A receptor subunit rho2)
- GADD45GIP1 (GADD45G interacting protein 1)
- GALNT8 (polypeptide N-acetylgalactosaminyltransferase 8)
- GLG1 (golgi glycoprotein 1)
- GP6 (glycoprotein VI platelet)
- GRAMD2B (GRAM domain containing 2B)
- HCFC1R1 (host cell factor C1 regulator 1)
- HDAC11 (histone deacetylase 11)
- HOXA1 (homeobox A1)
- HOXD11 (homeobox D11)
- HS3ST1 (heparan sulfate-glucosamine 3-sulfotransferase 1)
- HSD17B8 (hydroxysteroid 17-beta dehydrogenase 8)
- IFNA16 (interferon alpha 16)
- KCNH6 (potassium voltage-gated channel subfamily H member 6)
- KCNMB2 (potassium calcium-activated channel subfamily M regulatory beta subunit 2)
- KIR2DL5A (killer cell immunoglobulin like receptor, two Ig domains and long cytoplasmic tail 5A)
- KLF3 (KLF transcription factor 3)
- LILRB3 (leukocyte immunoglobulin like receptor B3)
- LRRC49 (leucine rich repeat containing 49)
- MAP4 (microtubule associated protein 4)
- MXD1 (MAX dimerization protein 1)
- MYL4 (myosin light chain 4)
- MYOZ2 (myozenin 2)
- NBL1 (NBL1, DAN family BMP antagonist)
- NELL2 (neural EGFL like 2)
- NPAS3 (neuronal PAS domain protein 3)
- NPEPL1 (aminopeptidase like 1)
- NTF3 (neurotrophin 3)
- OGFR (opioid growth factor receptor)
- OPRPN (opiorphin prepropeptide)
- OR10H1 (olfactory receptor family 10 subfamily H member 1)
- PAIP2B (poly(A) binding protein interacting protein 2B)
- PAPSS2 (3'-phosphoadenosine 5'-phosphosulfate synthase 2)
- PAQR5 (progestin and adipoQ receptor family member 5)
- PAX3 (paired box 3)
- PCDH11Y (protocadherin 11 Y-linked)
- PER3 (period circadian regulator 3)
- PKD1L1-AS1 (PKD1L1 antisense RNA 1)
- PLA2G1B (phospholipase A2 group IB)
- POU3F4 (POU class 3 homeobox 4)
- PTPRM (protein tyrosine phosphatase receptor type M)
- RAPGEFL1 (Rap guanine nucleotide exchange factor like 1)
- RHBDF2 (rhomboid 5 homolog 2)
- SERPINH1 (serpin family H member 1)
- SFI1 (SFI1 centrin binding protein)
- SLC39A9 (solute carrier family 39 member 9)
- SLC5A3 (solute carrier family 5 member 3)
- SLC7A8 (solute carrier family 7 member 8)
- SMURF1 (SMAD specific E3 ubiquitin protein ligase 1)
- SNCA (synuclein alpha)
- SRR (serine racemase)
- ST14 (ST14 transmembrane serine protease matriptase)
- ST6GALNAC2 (ST6 N-acetylgalactosaminide alpha-2,6-sialyltransferase 2)
- TAAR5 (trace amine associated receptor 5)
- TEAD4 (TEA domain transcription factor 4)
- TICAM1 (TIR domain containing adaptor molecule 1)
- TNK1 (tyrosine kinase non receptor 1)
- TSC22D4 (TSC22 domain family member 4)
- XCL1 (X-C motif chemokine ligand 1)
- XRCC4 (X-ray repair cross complementing 4)
- ZNF280A (zinc finger protein 280A)
- ZNF407 (zinc finger protein 407)
- ZNF446 (zinc finger protein 446)

Decreased expression (99):
ZBTB3 TAB1 IFI6 PRDM1 HRAS NXPE3 TLCD3A TMA16 P2RY1 SIRT6 SEC31B BIN3 PCSK7 PTPN4 NFKBIL1 GIT1 FGF22 TRAF2 CEP97 DYSF FPGS TRAF1 MAP3K14 MINDY3 URGCP
SIL1 ZHX2 TRAPPC14 NT5M INPPL1 TRPV1 NIPAL2 APBB1IP H1-4 PARP11 KIF13B NECAB3 LYPLA2P1 CLUH AAAS MICAL3 NBEAL2 MPZ CWC25 RAB3IL1 TBCCD1 NAA80 CXCL2 SLC35H1 CLCN5
LSM14B FOXO4 PPFIA4 TNFRSF12A PMM1 MRPL2 ZSCAN5A ADAM15 H3C8 SGPP1 HYAL2 LY6E TMEM184C NOD2 SLC68A1 FAM222B HEMK2 NOL10 UNC13B ZNF747 H4C4 SLC9A1 SLC25A23 POM121L2 TESK1
SEMA3G CBX7 ZFAND3 PELP1 TRIM16 CRISPLD2 RPP25 KCNS1 DHRS7B FAM53C ZNF606 BAHD1 H2AC14 LMBR1L NDE1 LAIR2 C11orf68 LRRK1 JAM2 VPS37B RNF122 METTL16 RAB3D FHL3

Set: ursodeoxycholic acid-3105
